Organism: Homo sapiens
Source: Enrichr library RNAseq Automatic GEO Signatures Human
Set type: genes differentially expressed between conditions of a GEO RNA-seq study

Up-regulated or higher (250):
ADAM19, ADAMTS9, AIF1L, AK5, ALDH6A1, ANKRD50, ANKS1B, ANTXR1, AQP4, ARHGAP18, ATP1B1, ATP8B1, B3GLCT, BCHE, BIRC5, BRINP2, C18orf54, C1orf21, CA14, CADM1, CALB1, CAV1, CBX5, CCN2, CD109,
CD200, CDCA7L, CDH2, CDK14, CDK2AP1, CDK6, CGNL1, CIT, CLASP2, CLMP, CNR1, COBL, COL26A1, COL5A3, COLGALT2, CPNE5, CREB3L2, CRIM1, CRISPLD1, CTNND2, DACH1, DCC, DENND3, DENND5B, DOCK10,
DRD2, DYNLT3, EDNRB, EFNB2, ENC1, ENPP1, EPB41L5, EPHB3, ERRFI1, ESR2, EVA1C, F2R, FAABTP, FABP7, FAM13C, FAM184B, FAT3, FGD4, FGFBP3, FLRT3, FMNL2, FREM2, FRMD4A, GABBR2, GASK1B,
GATM, GJA1, GNG11, GNG12, GNG2, GNG7, GPD1L, GPM6A, GREB1L, GRIA1, GRIA4, GRK5, GTF2IP4, GUCY1A2, H2AZ2, HAS3, HIPK1, HOXB9, HPD, ID4, IGF1, IGF2BP3, IGSF11, INKA2, INPP4B,
ITGA10, ITGA6, ITGAV, ITGB8, ITPRID2, JPH2, KATNAL1, KCNJ10, KCNJ16, KCNJ2, KCNMA1, KCTD12, KIAA0040, KLF12, LAMA2, LANCL3, LDLRAD3, LGALSL, LPAR1, LRRC17, LSAMP, MAMDC2, MAP2, MBOAT2, MEGF9,
MEIS1, MGLL, MLC1, MMP15, MMP16, MOXD1, MPP4, MT3, MYLK, MYO10, MYO5A, MYPN, NADK2, NEFL, NHSL1, NIPAL3, NLGN3, NLGN4X, NPNT, NPR3, NSG1, NT5DC2, NT5DC3, NTM, NTRK2,
OLFML2A, OLFML3, OLIG1, OLIG2, OXTR, P2RY1, PAG1, PAQR8, PBK, PDE11A, PDLIM5, PEG10, PERP, PGAP1, PGM5, PHKA1, PHLPP1, PLP1, PMEPA1, POGLUT2, PPM1L, PPP1R1B, PPP3CA, PRC1, PRCP,
PRKD1, PRR11, PTGFRN, PTK2, PTPN5, PTPRD, PTPRG, PTPRZ1, RAB7B, RCAN3, RGS5, RHBDL3, RHOJ, RIPOR2, RNF182, ROBO2, RPE65, RPS6KA2, S100B, SASH1, SCD5, SCFD2, SCN4B, SDC2, SEMA3C,
SEMA5A, SEPTIN4, SGCB, SH3TC2, SKP2, SLC15A2, SLC16A9, SLC1A2, SLC1A3, SLC35F1, SLC38A1, SLC4A4, SNTB1, SORBS2, SORL1, SOX5, SPARC, SPARCL1, SPATA6, SRGAP3, ST6GALNAC5, STK17A, STK32A, SUCO, SYBU,
SYT6, SYTL5, TCF12, TFPI, TFPI2, TGFA, THSD4, TIMP2, TIMP4, TMEFF2, TMEM178B, TMEM237, TMEM97, TMT1A, TPM1, TRPM3, UGCG, UNC5D, USP13, WNT5A, WSCD1, ZBTB18, ZDHHC2, ZEB1, ZHX3

Down-regulated or lower (250):
A2M, ABCA1, ABCC1, ACP3, ADAMTS14, ADAMTSL1, ADAR, AGT, ALPK1, APOL1, APOL2, APOL6, ARID5A, ARSI, ASAP3, ATF3, B2M, B4GALT5, BATF2, BCL6, BHLHE40, BST2, C1R, C1RL, C1S,
C2, C3, C4A, C4B, CAMK2N1, CASP4, CASS4, CCDC71L, CCL2, CCR1, CD274, CD74, CDH11, CEBPD, CFB, CFH, CFI, CHAC1, CHI3L1, CIITA, CMPK2, CMTR1, CTSB, CTSL, CXCL12,
DAB2, DDIT3, DDX60, DDX60L, DHRS3, DHX58, DNAJB1, DPYD, DTX3L, DUSP1, EFEMP1, EFNA1, EGR2, FAM20C, FLG, FN1, FOS, FOSL2, FTL, GALNT2, GBP1, GBP2, GFPT2, GGCX, H1-2,
HECA, HELZ2, HERC6, HGF, HIVEP2, HK2, HLA-A, HLA-B, HLA-C, HLA-DMA, HLA-DMB, HLA-DPA1, HLA-DRB4, HLA-E, HLA-F, HMOX1, HRH1, HS6ST1, ICAM1, IER5, IFI16, IFI27, IFI30, IFI35, IFI44,
IFI44L, IFI6, IFIH1, IFIT1, IFIT2, IFIT3, IFITM1, IFITM3, IGFBP3, IGFBP4, IL18BP, IRF1, IRF7, IRF9, ISG15, ISG20, ITGA5, ITK, ITPKC, JUNB, KALRN, KBTBD11, KLF10, KLF5, KLHDC8A,
LAP3, LGALS3BP, LIF, LMTK2, LRRC32, LY6E, MAN1C1, MRPS6, MX1, MX2, NAMPT, NAMPTP1, NBL1, NEK6, NFKBIZ, NLRC5, NNMT, NPC2, NUMBL, OAS1, OAS2, OAS3, OASL, OSR1, PALM2AKAP2,
PARP12, PARP14, PARP9, PDIA5, PDP1, PDPN, PFKFB3, PIM1, PLAAT4, PLEKHA4, PLSCR1, PLXNA1, PML, PNRC1, PODXL, POM121L9P, PPFIA4, PPP1R3B, PSMB8, PSMB9, PSME2, PTK2B, PTPN13, PTPRU, RALGDS,
RDH10, RELB, RHOB, RIGI, RNF181, ROM1, RORB, RP11-211G3.2, RSAD2, RTP4, S1PR3, SAMD9, SAMD9L, SAMHD1, SCN9A, SECTM1, SEL1L3, SELENON, SERINC2, SERPINA3, SERTAD1, SFMBT2, SHFL, SHISA5, SLC15A3,
SLC20A1, SLC2A3, SLC5A3, SLC6A6, SMAD1, SNED1, SOCS3, SOD2, SP100, SP110, SPOCD1, SPP1, SPSB1, SQSTM1, ST8SIA4, STAT1, STAT2, STOM, SYNPO, TACR1, TAP1, TCAF2, TEAD4, TGFBR2, TGM2,
THBS4, THEMIS2, THY1, TIMP1, TMEM150A, TNC, TNFSF10, TRANK1, TRIB3, TRIM14, TRIM21, TRIM22, TRIM25, TRIM47, TRIM52, TRIM69, TXLNB, UBA7, UBE2L6, USP18, VCAM1, WARS1, XAF1, ZNF436, ZNFX1

Set: Wt Vs Socs3 Stem-Cells GSE122486 1
Study: GSE122486
